Organism: Homo sapiens
Source: Harmonizome dataset LINCS L1000 CMAP Signatures of Differentially Expressed Genes for Small Molecules
Set type: small molecule perturbation
Association: gene-small molecule associations by differential expression of gene following small molecule perturbation
Measurement: gene expression by L1000 assay

Increased expression (82):
1060P11.3 ACP3 ADGRG6 APBB2 ARG2 AZGP1 B4GALT6 CCN1 CCND2 CCNG2 CD24 CFD CHMP6 CLDN3 CPA3 CSF2RB DACH1 DCN DEPTOR DHRS2 DLK1 DMXL2 EDNRB EPB41L3 ERBB2
ERBB3 FAM13A FCER1A FGF13 FGFR3 GALC GDF15 GPM6B GREB1 GUSBP11 H1-2 H2AC6 HLA-DQA1 IDH1 IGF1R IL13RA1 ITGA7 JCHAIN KDM3A LGALS1 LRBA LXN MAOB MCAM MEIS2
MKRN1 MLANA NR2F2 NRCAM PAN2 PAPSS2 PCSK5 PDCD4 PLXNC1 PRAME PRKAR2B RND3 RPS6KA5 SLC39A6 SMAD3 SMYD3 SOBP SORBS1 SOX4 SPARC SRPX STAR STAT5B TBX3 TPM2
TPSAB1 TPSB2 UGCG VAMP8 VCAN VCL XIST

Decreased expression (56):
- MFAP5 (microfibril associated protein 5)
- LTF (lactotransferrin)
- ADIRF (adipogenesis regulatory factor)
- JMJD6 (jumonji domain containing 6, arginine demethylase and lysine hydroxylase)
- ID1 (inhibitor of DNA binding 1)
- GUCY1A1 (guanylate cyclase 1 soluble subunit alpha 1)
- SLC25A32 (solute carrier family 25 member 32)
- ODC1 (ornithine decarboxylase 1)
- H2AZ2 (H2A.Z variant histone 2)
- CCK (cholecystokinin)
- TXNDC9 (thioredoxin domain containing 9)
- THAP12 (THAP domain containing 12)
- CA2 (carbonic anhydrase 2)
- DUSP2 (dual specificity phosphatase 2)
- CDC20 (cell division cycle 20)
- SKP2 (S-phase kinase associated protein 2)
- MAFF (MAF bZIP transcription factor F)
- CCND1 (cyclin D1)
- DKK1 (dickkopf Wnt signaling pathway inhibitor 1)
- IFRD2 (interferon related developmental regulator 2)
- SOAT1 (sterol O-acyltransferase 1)
- CXCL8 (C-X-C motif chemokine ligand 8)
- MXRA5 (matrix remodeling associated 5)
- PTPRK (protein tyrosine phosphatase receptor type K)
- GLS (glutaminase)
- SLC1A3 (solute carrier family 1 member 3)
- CHORDC1 (cysteine and histidine rich domain containing 1)
- AGT (angiotensinogen)
- ALG8 (ALG8 alpha-1,3-glucosyltransferase)
- CHI3L1 (chitinase 3 like 1)
- UTP14A (UTP14A small subunit processome component)
- CCL4 (C-C motif chemokine ligand 4)
- PER2 (period circadian regulator 2)
- IRS2 (insulin receptor substrate 2)
- LCN2 (lipocalin 2)
- C14orf132 (chromosome 14 open reading frame 132)
- SLCO4A1 (solute carrier organic anion transporter family member 4A1)
- CTSG (cathepsin G)
- BTG3 (BTG anti-proliferation factor 3)
- SERPINA1 (serpin family A member 1)
- OSBPL3 (oxysterol binding protein like 3)
- PODXL (podocalyxin like)
- MET (MET proto-oncogene, receptor tyrosine kinase)
- TPST2 (tyrosylprotein sulfotransferase 2)
- PMM2 (phosphomannomutase 2)
- RRS1 (regulator of ribosome synthesis 1)
- TLCD3A (TLC domain containing 3A)
- DNAJA1 (DnaJ heat shock protein family (Hsp40) member A1)
- CP (ceruloplasmin)
- RGCC (regulator of cell cycle)
- ZBED2 (zinc finger BED-type containing 2)
- BASP1 (brain abundant membrane attached signal protein 1)
- EGR1 (early growth response 1)
- C3 (complement C3)
- NIP7 (nucleolar pre-rRNA processing protein NIP7)
- HSPH1 (heat shock protein family H (Hsp110) member 1)

Gene set: BRD-A18328003_GDC-0980_MCF7_3_h_3.33_um
